Docetaxel (Trihydrate)_SNU-423
Homo sapiens, Harmonizome dataset Tahoe Therapeutics Tahoe 100M Perturbation Atlas

Docetaxel (Trihydrate) perturbation in SNU-423 cell line (Tahoe Therapeutics)

Set type: drug perturbation
Association: gene-drug perturbation associations by differential expression of gene following drug perturbation
Measurement: gene expression by RNA-seq

Increased expression (100):
IGFN1, MYH9, EEF2, RPL37A, RPS12, SPTBN1, NPM1, HSP90B1, RPL31, RPS3, RPLP2, HUWE1, KYNU, RPS8, EIF3A, MX1, RPS27A, RPS25, FLNA, GOLGB1, RPS29, RPL38, HSP90AA1, INTS6, DDX60L,
EEF1A1, CALR, USP53, TUBB4B, RPL3, SPTAN1, RPS2, RPS17, AMPD3, EIF5, CFB, SRRM2, SAMD9, OAS3, CEP250, HSPA8, PLEC, EIF2AK2, CALM2, EIF4B, RPL21, TPM3, RPS27, MKI67, RPL13A,
SLFN5, SAMD4A, TNIP1, KIF3B, DNER, DSPP, KIAA1217, RPL5, PATJ, C3, ASPM, NFE2L1, SRSF3, DNAJA1, DNAJC5, SEMA3C, CKAP5, HMMR, TUBA1B, IFIT1, PGM3, VCP, EIF2S2, RPS6, CENPF,
HIVEP2, RPS16, ABTB2, HNRNPA2B1, CPNE1, TAF15, PDCD5, ZFC3H1, MT1E, RPS15A, DNAH14, LMO7, OAS2, ASCC3, CASK, DDX3X, TRIM22, RBCK1, ATF7IP2, TTC28, SUPT6H, POLR2A, MARCHF3, CD55, TRIM25

Decreased expression (100):
- VIM (vimentin)
- MARCKS (myristoylated alanine rich protein kinase C substrate)
- FRMD4A (FERM domain containing 4A)
- GAPDH (glyceraldehyde-3-phosphate dehydrogenase)
- PGK1 (phosphoglycerate kinase 1)
- UGCG (UDP-glucose ceramide glucosyltransferase)
- COL6A3 (collagen type VI alpha 3 chain)
- AKAP12 (A-kinase anchoring protein 12)
- NAMPT (nicotinamide phosphoribosyltransferase)
- IER3 (immediate early response 3)
- IQCJ-SCHIP1 (IQCJ-SCHIP1 readthrough)
- CD44 (CD44 molecule (IN blood group))
- PDE10A (phosphodiesterase 10A)
- VCL (vinculin)
- LDHA (lactate dehydrogenase A)
- EGR1 (early growth response 1)
- GLIS3 (GLIS family zinc finger 3)
- ANXA2 (annexin A2)
- ZFP36L1 (ZFP36 like 1 zinc finger CCCH-type)
- IGFBP3 (insulin like growth factor binding protein 3)
- MYOF (myoferlin)
- SOD2 (superoxide dismutase 2)
- TMSB10 (thymosin beta 10)
- ZMYND8 (zinc finger MYND-type containing 8)
- HIF1A (hypoxia inducible factor 1 subunit alpha)
- PNRC1 (proline rich nuclear receptor coactivator 1)
- SFRP1 (secreted frizzled related protein 1)
- GNAS (GNAS complex locus)
- FTH1 (ferritin heavy chain 1)
- SPARC (secreted protein acidic and cysteine rich)
- TPT1 (tumor protein, translationally-controlled 1)
- B2M (beta-2-microglobulin)
- ZNF292 (zinc finger protein 292)
- ERO1A (endoplasmic reticulum oxidoreductase 1 alpha)
- PLOD2 (procollagen-lysine,2-oxoglutarate 5-dioxygenase 2)
- VCAN (versican)
- ABCA1 (ATP binding cassette subfamily A member 1)
- FNDC3B (fibronectin type III domain containing 3B)
- SCD (stearoyl-CoA desaturase)
- GRIN2A (glutamate ionotropic receptor NMDA type subunit 2A)
- TRIO (trio Rho guanine nucleotide exchange factor)
- TNS3 (tensin 3)
- GPC6 (glypican 6)
- CTSD (cathepsin D)
- DEK (DEK proto-oncogene)
- NPEPPS (aminopeptidase puromycin sensitive)
- FTL (ferritin light chain)
- DLG1 (discs large MAGUK scaffold protein 1)
- NAV1 (neuron navigator 1)
- EXT1 (exostosin glycosyltransferase 1)
- TFPI (tissue factor pathway inhibitor)
- NDRG1 (N-myc downstream regulated 1)
- ELL2 (elongation factor for RNA polymerase II 2)
- FN1 (fibronectin 1)
- AGAP1 (ArfGAP with GTPase domain, ankyrin repeat and PH domain 1)
- STC1 (stanniocalcin 1)
- HELZ (helicase with zinc finger)
- HLA-B (major histocompatibility complex, class I, B)
- PHLDA1 (pleckstrin homology like domain family A member 1)
- AKT3 (AKT serine/threonine kinase 3)
- P4HA2 (prolyl 4-hydroxylase subunit alpha 2)
- RBPJ (recombination signal binding protein for immunoglobulin kappa J region)
- RAI14 (retinoic acid induced 14)
- CADM1 (cell adhesion molecule 1)
- PLIN2 (perilipin 2)
- HMGA1 (high mobility group AT-hook 1)
- TENT5A (terminal nucleotidyltransferase 5A)
- ITGA3 (integrin subunit alpha 3)
- SEPTIN7 (septin 7)
- ATP13A3 (ATPase 13A3)
- PABPC1 (poly(A) binding protein cytoplasmic 1)
- RPS24 (ribosomal protein S24)
- TKT (transketolase)
- PTPN12 (protein tyrosine phosphatase non-receptor type 12)
- TMSB4X (thymosin beta 4 X-linked)
- PITPNC1 (phosphatidylinositol transfer protein cytoplasmic 1)
- ZFAND3 (zinc finger AN1-type containing 3)
- ETS1 (ETS proto-oncogene 1, transcription factor)
- GNB1 (G protein subunit beta 1)
- BASP1 (brain abundant membrane attached signal protein 1)
- UBE2E2 (ubiquitin conjugating enzyme E2 E2)
- JUN (Jun proto-oncogene, AP-1 transcription factor subunit)
- AHNAK (AHNAK nucleoprotein)
- LOC112694756 (uncharaterized LOC112694756)
- JMJD1C (jumonji domain containing 1C)
- ZBTB38 (zinc finger and BTB domain containing 38)
- TMEM123 (transmembrane protein 123)
- CITED2 (Cbp/p300 interacting transactivator with ED-rich tail 2)
- ERBIN (erbb2 interacting protein)
- KLF6 (KLF transcription factor 6)
- TGFBI (transforming growth factor beta induced)
- EDIL3 (EGF like and discoidin domains 3)
- SERPINE1 (serpin family E member 1)
- COL1A1 (collagen type I alpha 1 chain)
- WTAP (WT1 associated protein)
- SNX9 (sorting nexin 9)
- CDH13 (cadherin 13)
- GOLGA4 (golgin A4)
- UBA6 (ubiquitin like modifier activating enzyme 6)
- DIAPH2 (diaphanous related formin 2)
